H3-7
Homo sapiens, CM4AI KOLF21J CRISPRi Gene Perturbation Atlas, Harmonizome

Up-regulated genes (247):
CCDC78, CFAP276, FAM240A, PXT1, NLRC5, PABPC1L2A, OR2J3, TEX35, RIPOR3, HIC1, GPR88, NFYA, ADAM7, CLEC19A, TMPRSS11A, NOL7, OR52E5, SLC17A3, SPI1, SPDYE6, SLC10A6, HECTD4, GBX1, ZCCHC12, ABCA13,
KRT12, NFILZ, AIDA, SHOX, TMEM275, HORMAD1, LGALSL, SPZ1, SERPINB5, KCNH4, WT1, ADIG, PLD3, FCN1, VPS37C, RPEL1, COPZ2, C2orf78, CARD18, PRX, PGLYRP2, FAIM2, PLGLB2, SP9, TPD52L2,
KIF21B, LRRC25, SCGB3A1, BANF2, RARG, RAB44, MINDY4B, KCNA7, BRINP2, PCDHGA2, ADORA3, CFAP44, NACA2, PAX9, PCDHB13, BNIP1, ALDH2, SSH3, COL20A1, SLC22A13, LCN15, NEFH, CEACAM20, OR10G3, MEIG1,
SOWAHB, DUSP28, CD99, GCNT3, C2orf66, RNF113B, MYO3B, SCD5, LAMP5, IL22RA1, NPAT, KDM4C, SKOR2, CD48, BLNK, THG1L, OCM2, MAN2A1, CEBPB, SLC9A4, TEX12, SLC5A1, CTXND2, TMIE, ZFYVE16,
ANGPTL8, UNC45B, DQX1, RNF148, MEPE, ANKRD13A, GALNT3, DUXA, KIF5B, GSTT4, EFR3B, SLC28A2, RELN, TMEM217, FMO2, PFN4, MUC13, STOML3, ZNF174, PAGE2, OPN1SW, UROC1, CIMAP1B, LOC122539214, CDC42BPB,
RLF, TRPV5, FAM151A, SOST, MLANA, BSND, GOLGA6B, MPIG6B, STKLD1, SLC39A5, AGPAT3, SLX1B, GDA, VIT, MAGEB10, GARIN1B, EXOSC1, FOXA2, ALOX5AP, FSCN2, ANGPTL6, ZKSCAN7, ERI2, SLCO2B1, INO80C,
TCP11, KLK3, CALHM5, CCK, SERPIND1, LTF, FAM187B, AQP1, OAS1, TMPRSS6, CHRND, CCDC198, ABCB11, ATOH1, SEPHS2, ZFAND2B, CBY2, SEL1L2, TENM4, HLA-DMA, UTP15, AMHR2, NLRP3, LTBP2, ZNF385D,
LRRIQ1, IFIT2, DNAJC22, SYCE2, TMEM41B, HAO2, LCORL, BTBD7, SPDYE2B, TECPR2, TBX6, S100P, FGF10, TSPAN8, CIBAR2, AAMP, FAM209A, FAM229B, LAX1, UBE2NL, SERPINA10, ARRDC2, PTGIR, GADD45B, TDRD6,
CLEC3B, GPR35, VTN, SPATA7, DTHD1, CCL27, SLCO1C1, SOX6, SLC34A1, SETSIP, HEPHL1, ZNF574, C19orf38, WNT9B, EHD1, FAM163B, TAS2R60, IL17B, HS6ST3, CETN3, CLCNKA, OR2A1, TLE6, DVL1, C9orf50,
MANF, LOC107986837, SOSTDC1, TRAPPC3L, GPRASP1, ZNF770, SORT1, GNL3L, SLC2A3, ADGRD1, BTBD19, FOLR1, WNT8A, VNN2, TAS2R19, MROH5, LIMA1, MYH7, C11orf96, SIRPB2, ST18, TYROBP
